Increased proliferation in a 3D growth conditions in a p53 KO background in hTERT-RPE1, 3D spheroid growth | Mutation:TP53 (ETG:7157) KO
Homo sapiens, BioGRID ORCS

KO of the hit gene causes increased proliferation in a 3D growth conditions in a p53 KO background

Cells: hTERT-RPE1 (Retinal Pigment Epithelium Cell Line)
Setup: Timecourse, 7 Days, 3D spheroid growth | Mutation:TP53 (ETG:7157) KO
Phenotype: cell proliferation
Library: GECKO v2 (CRISPRn, knockout, Cas9)
Format: Pool, positive selection
Genes scored: 20896
Analysis: MEMcrispR
Hit criterion: Score.1 (mean fold change) > 2.0 AND Score.2 (p-Value) <= 0.2
Study: Drainas AP (2020), PMID 32268084

Hits (93):
- NF2 (NF2, moesin-ezrin-radixin like (MERLIN) tumor suppressor): mean fold change 44.6
- MIR2054 (microRNA 2054): mean fold change 6.26
- PTEN (phosphatase and tensin homolog): mean fold change 4.91
- PTPN14 (protein tyrosine phosphatase non-receptor type 14): mean fold change 4.54
- MIR548AL (microRNA 548al): mean fold change 4.4
- TSC2 (TSC complex subunit 2): mean fold change 4.24
- MIR543 (microRNA 543): mean fold change 3.92
- MIR6127 (microRNA 6127): mean fold change 3.2
- 100616217: mean fold change 3.13
- MIR1321 (microRNA 1321): mean fold change 2.99
- MIR3133 (microRNA 3133): mean fold change 2.98
- MIR5693 (microRNA 5693): mean fold change 2.97
- SERPINB2 (serpin family B member 2): mean fold change 2.94
- MIR548S (microRNA 548s): mean fold change 2.93
- MIR626 (microRNA 626): mean fold change 2.88
- TMEM184A (transmembrane protein 184A): mean fold change 2.8
- MIR548P (microRNA 548p): mean fold change 2.76
- MIR3610 (microRNA 3610): mean fold change 2.75
- MIR6827 (microRNA 6827): mean fold change 2.71
- MIR7706 (microRNA 7706): mean fold change 2.62
- MIR30D (microRNA 30d): mean fold change 2.6
- MIR144 (microRNA 144): mean fold change 2.58
- MIR3925 (microRNA 3925): mean fold change 2.55
- PRKAA1 (protein kinase AMP-activated catalytic subunit alpha 1): mean fold change 2.49
- MIR620 (microRNA 620): mean fold change 2.49
- THRAP3 (thyroid hormone receptor associated protein 3): mean fold change 2.48
- TCEAL7 (transcription elongation factor A like 7): mean fold change 2.46
- FRYL (FRY like transcription coactivator): mean fold change 2.41
- MIR1289-1 (microRNA 1289-1): mean fold change 2.4
- TSC1 (TSC complex subunit 1): mean fold change 2.39
- KRTAP9-2 (keratin associated protein 9-2): mean fold change 2.35
- NAPB (NSF attachment protein beta): mean fold change 2.35
- MIR3193 (microRNA 3193): mean fold change 2.34
- GOLGA8B (golgin A8 family member B): mean fold change 2.33
- ABCA9 (ATP binding cassette subfamily A member 9): mean fold change 2.32
- MIR5787 (microRNA 5787): mean fold change 2.32
- MIR653 (microRNA 653): mean fold change 2.31
- NAA30 (N-alpha-acetyltransferase 30, NatC catalytic subunit): mean fold change 2.31
- MIR4712 (microRNA 4712): mean fold change 2.31
- MIR6855 (microRNA 6855): mean fold change 2.3
- BNIP5 (BCL2 interacting protein 5): mean fold change 2.29
- SAV1 (salvador family WW domain containing protein 1): mean fold change 2.28
- MIR4499 (microRNA 4499): mean fold change 2.26
- MIR6873 (microRNA 6873): mean fold change 2.26
- PRAMEF8 (PRAME family member 8): mean fold change 2.23
- RSPH10B2 (radial spoke head 10 homolog B2): mean fold change 2.22
- MIR4651 (microRNA 4651): mean fold change 2.22
- MIR6768 (microRNA 6768): mean fold change 2.22
- MIR30C2 (microRNA 30c-2): mean fold change 2.19
- MIR3131 (microRNA 3131): mean fold change 2.19
- PDCD7 (programmed cell death 7): mean fold change 2.18
- MIR3141 (microRNA 3141): mean fold change 2.18
- AHR (aryl hydrocarbon receptor): mean fold change 2.15
- IL6 (interleukin 6): mean fold change 2.14
- DDO (D-aspartate oxidase): mean fold change 2.13
- CAP1 (cyclase associated actin cytoskeleton regulatory protein 1): mean fold change 2.12
- INTS14 (integrator complex subunit 14): mean fold change 2.11
- MIR4523 (microRNA 4523): mean fold change 2.1
- MIR553 (microRNA 553): mean fold change 2.1
- MIR578 (microRNA 578): mean fold change 2.09
- PVALB (parvalbumin): mean fold change 2.09
- RANBP3L (RAN binding protein 3 like): mean fold change 2.09
- MIR1269B (microRNA 1269b): mean fold change 2.08
- MIR638 (microRNA 638): mean fold change 2.08
- HEY2 (hes related family bHLH transcription factor with YRPW motif 2): mean fold change 2.08
- MIR1302-1 (microRNA 1302-1): mean fold change 2.08
- MIR938 (microRNA 938): mean fold change 2.07
- MIR4790 (microRNA 4790): mean fold change 2.07
- NAA35 (N-alpha-acetyltransferase 35, NatC auxiliary subunit): mean fold change 2.07
- MIR4425 (microRNA 4425): mean fold change 2.07
- MIR4675 (microRNA 4675): mean fold change 2.07
- MAPK8IP3 (mitogen-activated protein kinase 8 interacting protein 3): mean fold change 2.06
- PCDHB15 (protocadherin beta 15): mean fold change 2.06
- MIR5188 (microRNA 5188): mean fold change 2.06
- SYNGR2 (synaptogyrin 2): mean fold change 2.05
- MIR4738 (microRNA 4738): mean fold change 2.05
- FHOD3 (formin homology 2 domain containing 3): mean fold change 2.05
- TEX19 (testis expressed 19): mean fold change 2.05
- MIR6866 (microRNA 6866): mean fold change 2.04
- OTUD4 (OTU deubiquitinase 4): mean fold change 2.04
- PDCD10 (programmed cell death 10): mean fold change 2.04
- MIR3156-1 (microRNA 3156-1): mean fold change 2.04
- MIR7158 (microRNA 7158): mean fold change 2.04
- MIR6891 (microRNA 6891): mean fold change 2.03
- MIR203A (microRNA 203a): mean fold change 2.03
- MIR222 (microRNA 222): mean fold change 2.01
- MIR4756 (microRNA 4756): mean fold change 2.01
- MIR7108 (microRNA 7108): mean fold change 2.01
- MIR1202 (microRNA 1202): mean fold change 2.01
- CAPZB (capping actin protein of muscle Z-line subunit beta): mean fold change 2.01
- MIR6839 (microRNA 6839): mean fold change 2.01
- MIR6727 (microRNA 6727): mean fold change 2
- RAD52 (RAD52 DNA repair protein): mean fold change 2
